Organism: Mus musculus
Source: Enrichr library HDSigDB Mouse 2021
Set type: gene signatures collected for Huntington's disease research
Resource: https://www.hdinhd.org/

Genes (1268):
Abca2, Abcb6, Abce1, Abcf2, Abhd4, Abhd6, Abi1, Abi2, Ablim1, Ablim2, Acad8, Acad9, Acadl, Acadm, Acadsb, Acadvl, Acap2, Acat2, Acbd3, Ace, Acly, Acot1, Acox3, Acsf2, Actl6b,
Actn1, Actn2, Actr10, Actr3, Actr3b, Acvr1c, Acy1, Acy3, Acyp1, Adam10, Adar, Adcy5, Adgra1, Adgrb1, Adgrb2, Adgrb3, Adgrl3, Adnp, Adora2a, Adprh, Afg2a, Agap2, Agap3, Agfg2, Agpat1,
Agpat4, Agps, Ahcyl2, Ahi1, Ahsa1, Ajm1, Akap12, Akap8l, Akap9, Akt2, Alb, Alcam, Aldh1b1, Alkbh7, Alpl, Amacr, Ampd2, Anapc15-ps, Ankrd27, Ankrd34a, Ankrd63, Anks1b, Anln, Ano3, Anp32b,
Anxa5, Ap1ar, Apoa2, Apoc3, Apoe, Arc, Arf3, Arg2, Arhgap17, Arhgap20, Arhgap32, Arhgap33, Arhgef10, Arhgef2, Arl1, Armc8, Armcx2, Armcx3, Arpc1a, Arpc1b, Arpp19, Arpp21, Arsa, Arsb, As3mt,
Ascc1, Asic4, Asl, Asph, Atad1, Atat1, Atl3, Atp11a, Atp11c, Atp2a2, Atp2b1, Atp2b2, Atp6ap2, Atp8a1, Atp9a, Atp9b, Atpaf1, Atrx, Atxn1, Atxn10, Avl9, AW551984, B3gat3, Bag4, Bag5,
Baiap2, Bbs2, Bcap31, Bcas1, Bccip, Bcl11b, Bcr, Bcs1l, Bicd2, Birc6, Blvrb, Bnip2, Bola1, Bphl, Braf, Brd3, Brinp1, Bsg, Bsn, Btf3, C2cd2l, Cachd1, Cacna1e, Cacna2d1, Cacna2d3,
Cacnb1, Cacnb2, Cacnb3, Cacng3, Cacng4, Cacul1, Calb1, Calcoco1, Cald1, Camk1d, Camk1g, Camk2b, Camk2n1, Camk4, Camkk1, Camkk2, Camkv, Cap1, Cap2, Capza2, Capzb, Carhsp1, Carmil2, Cast, Cbr3,
Cbr4, Ccdc136, Ccdc51, Ccdc85c, Ccdc97, Ccm2, Cd44, Cdc42bpa, Cdc42ep1, Cdc50a, Cdh4, Cdh9, Cdk17, Cdk19, Cdkl5, Cdkn1b, Celf1, Celsr2, Cep170, Cep97, Cgnl1, Chat, Chd3, Chdh, Chmp2b,
Chn1, Chrm2, Chrm4, Cit, Ckap4, Ckb, Clcc1, Cldn12, Clic4, Clic6, Clint1, Clip3, Clmn, Clu, Clybl, Cmbl, Cmpk2, Cnksr2, Cnnm1, Cnnm3, Cnot3, Cnpy4, Cnr1, Cnst, Cntn4,
Cntn6, Cntnap3, Coch, Cog4, Cog5, Commd5, Commd7, Commd8, Commd9, Copa, Copb2, Copg1, Coq10a, Coq5, Coq7, Coro2b, Cox5a, Cox6b1, Cpd, Cpne5, Cpox, Cpq, Cracdl, Crip1, Crk,
Crocc, Crtac1, Cry2, Cryab, Csde1, Csmd1, Cstf1, Ctif, Ctps2, Ctsa, Ctsb, Ctsf, Cttnbp2, Cutc, Cx3cl1, Cyb5r1, Cyfip2, Cyld, Cyp2s1, Cyp46a1, Dab1, Dab2ip, Dazap1, Dbi, Dbn1,
Dcaf5, Dcaf8, Dclk1, Dctpp1, Dcx, Ddah2, Ddc, Ddi2, Ddx1, Ddx19b, Ddx21, Ddx46, Ddx6, Dennd5a, Depdc5, Deptor, Dgkb, Dgkg, Dgkh, Dgki, Dgkz, Dglucy, Dguok, Dhrs1, Dhrs4,
Dhx36, Dhx57, Dis3, Dlg2, Dlg4, Dlg5, Dlgap2, Dlgap3, Dmtn, Dmwd, Dnaja2, Dnajb1, Dnajb2, Dnajc10, Dnajc19, Dnajc8, Dnajc9, Dnm1l, Dnpep, Dnttip1, Doc2a, Dock11, Dock3, Dock4, Dock5,
Dock9, Dok6, Dpf2, Dpp7, Dpy30, Dpysl3, Dpysl4, Drap1, Drd2, Dtymk, Dus3l, Dusp12, Dusp15, Dusp19, Dusp23, Dync1li2, Dync2h1, Ebna1bp2, Echdc2, Echs1, Eci3, Edc3, Eef1d, Eef1e1, Eef2,
Eepd1, Eif3b, Eif3g, Eif3i, Eif3k, Eif4a2, Eif4g3, Eif4h, Eif5b, Eif6, Elapor2, Elavl2, Elavl4, Elmod1, Elp2, Elp3, Elp4, Eml1, Eml2, Eml6, Eno3, Enpp1, Enpp6, Epha4, Ephx1,
Eps8l2, Erap1, Erc2, Ercc3, Erf, Erlin1, Ermn, Ewsr1, Exosc8, Faah, Faf1, Fah, Fam120b, Fam120c, Fam131b, Fam163b, Fam169a, Fam185a, Fam3c, Fam98b, Farp2, Farsa, Farsb, Fbxl15, Fbxl16,
Fbxo10, Fbxw11, Fcho1, Fcho2, Fdps, Fgf1, Fgfr1op2, Fhl1, Fkbp3, Fkbp5, Flot1, Flrt3, Fn3k, Fnbp1, Fndc3a, Folh1, Foxg1, Foxp1, Frmd4a, Frmd5, Frmpd4, Frrs1l, Fscn1, Fsd1l, Fubp1,
Fubp3, Fxn, Fxr1, Gaa, Gabra1, Gabrb1, Gad1, Gad2, Galk1, Galm, Galnt1, Gar1, Garem1, Gas7, Gatb, Gca, Gcdh, Gch1, Gcn1, Gdap1, Gemin5, Gfm1, Gfra1, Gga1, Ggt7,
Gigyf2, Git1, Git2, Glb1, Gldc, Gle1, Glg1, Gls, Gm2a, Gmps, Gnal, Gnao1, Gnb5, Gng11, Golga4, Golga7, Golgb1, Gpalpp1, Gpc1, Gpcpd1, Gpd1, Gpd2, Gpm6b, Gprasp1, Gprasp2,
Gprin1, Gprin3, Gpsm1, Gria3, Grid1, Grid2, Grik2, Grik5, Grin2a, Grk2, Grm1, Grm2, Grm4, Grm5, Grm7, Gsg1l, Gsk3a, Gsk3b, Gspt2, Gsr, Gss, Gsto1, Guf1, Hacl2, Hadha,
Hadhb, Hap1, Hcfc1, Hdlbp, Hectd4, Hecw2, Hexa, Hint2, Hivep2, Hmbs, Hmg20a, Hmgcl, Hmgcs1, Hmgcs2, Hmgn5, Hnrnpab, Homer1, Homer2, Hp1bp3, Hpca, Hsd17b11, Hsd17b4, Htatsf1, Htra1, Htt,
Hyou1, Icam5, Igf2r, Ighg1, Ighmbp2, Il1rapl1, Il33, Ildr2, Ilf3, Ilkap, Ilrun, Impdh1, Inf2, Inpp5f, Inpp5j, Insc, Ints7, Ipo13, Ipo8, Iqgap2, Iqsec2, Ireb2, Irf2bpl, Isoc1, Itch,
Itgb1bp1, Itpa, Itpka, Itpr1, Ivd, Jag1, Jam2, Jam3, Jph3, Jph4, Jund, Katnal1, Kcnab1, Kcnb1, Kcnd2, Kcnd3, Kcnh1, Kcnip2, Kcnip4, Kcnj2, Kcnj4, Kcnt1, Kctd1, Kctd16, Kctd2,
Keap1, Kif17, Kif21a, Kif2a, Kif5b, Kit, Klhdc7a, Klhl2, Kndc1, Krit1, Kti12, Kyat3, L2hgdh, Lactb, Lancl1, Lap3, Larp6, Lcp1, Lgmn, Lingo3, Lipe, Llgl1, Lman2l, Lmf1, Lmln,
Lmna, Lmnb1, Lmnb2, Lmo7, Lmtk3, Lnpep, Lpcat4, Lrfn5, Lrp1, Lrp4, Lrpprc, Lrrc10b, Lrrc4c, Lrrc57, Lrrc7, Lrrfip1, Lrrtm3, Lrrtm4, Lrtm2, Lsm14a, Lsp1, Ltn1, Luc7l3, Luzp2, Lyrm1,
Lztfl1, Lzts1, Lzts3, M6pr, Macf1, Macrod1, Mag, Maged2, Map1lc3a, Map2, Map3k10, Map3k5, Map4, Map6d1, Map7d2, Mapk3, Mars1, Mast3, Mbd2, Mblac2, Mbnl1, Mboat2, Mcam, Mccc2, Me2,
Me3, Mecp2, Mecr, Metap1, Metap2, Mien1, Mindy1, Mindy2, Mink1, Mlf2, Mllt11, Mmp17, Mon1b, Mon2, Mpc1, Mpdz, Mpp7, Mpst, Mri1, Mrpl10, Mrpl11, Mrpl13, Mrpl14, Mrpl16, Mrpl19,
Mrpl39, Mrpl4, Mrpl45, Mrps33, Msh6, Msi2, Msto1, Mta2, Mta3, Mtcl3, Mtdh, Mtmr6, Mto1, Mtor, Mvp, Mybbp1a, Mycbp2, Myh14, Myl6b, Myo18a, Myo1c, Myo1d, Myo5a, Myt1l, Nab2,
Nabp2, Nacad, Nacc2, Naga, Nagk, Nat14, Nav1, Nav3, Naxd, Nbas, Ncdn, Ncor1, Ndc1, Nde1, Ndrg1, Ndufaf6, Ndufb3, Ndufb5, Necab1, Necab2, Nectin3, Nek7, Nelfa, Nelfb, Neto1,
Neto2, Nexn, Nfat5, Nfyc, Ngef, Nhsl2, Nisch, Nit2, Nkiras1, Nlgn1, Nlgn3, Nln, Nlrx1, Nmnat3, Nol3, Nova1, Npl, Nploc4, Npm1, Nptn, Nptxr, Nrg2, Nrn1, Nrxn2, Nsd3,
Nt5c2, Nt5e, Ntm, Ntng2, Ntrk3, Nucks1, Nudt12, Nudt18, Nufip2, Nup107, Nup54, Nup88, Ogdh, Ogfod2, Ogt, Olfm1, Olfm2, Opa1, Opcml, Os9, Osbp2, Osbpl1a, Osbpl3, Osbpl6, Osbpl8,
Osbpl9, Otud7b, Oxsm, Oxsr1, P4ha1, Pa2g4, Pabpc1, Pabpc4, Pacs1, Pacs2, Pacsin1, Pafah1b3, Pak3, Palmd, Pam, Paox, Pars2, Patj, Pcbd2, Pcdh1, Pcdh10, Pcdhgb6, Pck2, Pcm1, Pcnp,
Pcsk1n, Pdcd4, Pde10a, Pde1b, Pde1c, Pde2a, Pde4a, Pde7b, Pdia6, Pdk1, Pdp1, Pdpk1, Pdxk, Pdzd2, Penk, Pepd, Pex14, Pfas, Pgam2, Phactr1, Phf14, Phldb1, Phrf1, Phyhip, Phyhipl,
Pigg, Pik3r1, Pitpnm2, Pitpnm3, Pitrm1, Pla2g7, Plaat3, Plcb1, Plcb4, Pld3, Plekha1, Plekha5, Plekhg1, Plin3, Plrg1, Pls1, Pls3, Pltp, Plxna2, Plxnb2, Plxnb3, Plxnd1, Pmm2, Pnpo, Pogz,
Polr2a, Pon2, Pop1, Por, Ppfia3, Ppil2, Ppil3, Ppip5k1, Ppox, Ppp1ca, Ppp1r12c, Ppp1r14c, Ppp1r16b, Ppp1r1a, Ppp1r1b, Ppp1r21, Ppp1r3f, Ppp1r9a, Ppp1r9b, Ppp2ca, Ppp2r1a, Ppp2r1b, Ppp2r2a, Ppp2r2b, Ppp2r2c,
Ppp2r2d, Ppp3ca, Ppp3r1, Ppp4c, Ppp4r1, Ppp4r4, Prdx5, Prepl, Prkcb, Prkce, Prkch, Prkdc, Prkg1, Prkra, Prpf40a, Prr7, Prrt3, Psap, Psat1, Psd, Psd3, Psmb1, Psmb6, Psmb7, Psmc2,
Psmc5, Psmd1, Psmd13, Psmd6, Psme1, Psme2, Psme3, Ptbp1, Ptcd1, Ptdss2, Ptk2, Ptk2b, Ptpdc1, Ptpn5, Ptpre, Ptprf, Ptprn, Ptprn2, Ptprr, Ptprs, Ptprz1, Pum1, Pycr2, Pygm, Qrich1,
Rab11fip5, Rab21, Rab22a, Rab27a, Rab31, Rab3gap1, Rab3ip, Rab6b, Rabepk, Rabgap1l, Rabgef1, Ralgapa1, Ralgapb, Ralyl, Ranbp3, Ranbp6, Rap1gap, Rapgef2, Rasa3, Rasal2, Rasd2, Rasgrf1, Rasgrp2, Rassf8, Raver2,
Rbbp9, Rbm10, Rbm3, Rbm6, Rcc1, Rcn1, Rdh11, Rdh13, Rdx, Rem2, Ret, Rgs12, Rgs14, Rgs20, Rgs7bp, Rgs8, Rgs9, Rhbdf1, Rictor, Rims1, Rims2, Rims3, Rin1, Rit2, Rmnd5a,
Rnf114, Rnf126, Rnf14, Rnf34, Rnmt, Rnpep, Rock1, Rpa3, Rph3a, Rpl23, Rpl30, Rpl31, Rpl36a, Rpl5, Rpl7, Rpl7a, Rps12, Rps17, Rps24, Rps27, Rps4x, Rps6ka4, Rps6ka5, Rrbp1, Rsf1,
Rufy1, Rufy2, Rybp, Ryr3, S100b, Sacs, Sae1, Samd4b, Sart1, Sbno1, Scaf1, Scaper, Scarb2, Scg2, Scg3, Scg5, Scn4b, Scpep1, Scyl2, Sdf4, Sdr39u1, Sec14l1, Sec14l2, Sec14l3, Sec23b,
Sec63, Selenom, Sema4a, Sema7a, Senp3, Sephs2, Serbp1, Sestd1, Sez6, Sfxn3, Sgta, Sh2d5, Sh3bgrl, Sh3bgrl3, Sh3bp1, Sh3glb2, Sh3rf1, Sh3rf2, Shank1, Shank2, Shank3, Shisa7, Shisa9, Shmt2, Sik3,
Sipa1l3, Sirt2, Slc12a2, Slc16a7, Slc25a13, Slc25a18, Slc27a1, Slc30a3, Slc38a1, Slc3a2, Slc4a8, Slc7a5, Slc8a3, Slmap, Smap2, Smc3, Smchd1, Smg7, Smg9, Smpd2, Smpd3, Smpdl3b, Sms, Snap25, Snd1,
Snrnp27, Snrpa1, Sntb1, Snx1, Snx12, Snx17, Snx30, Snx32, Snx6, Snx7, Sorbs1, Sorbs2, Sorcs1, Sorcs2, Sorcs3, Sort1, Sowaha, Spata2l, Spats2l, Spin1, Spock3, Spon1, Spred2, Spryd3, Spryd7,
Sptb, Sptbn2, Srgap1, Sri, Srm, Srp72, Srr, Srsf6, Ssb, Stambpl1, Stard5, Stat1, Stat5b, Stau2, Stk26, Stk32a, Stk32c, Stk4, Ston2, Strip2, Strn, Stxbp6, Suclg2, Sumf2, Susd2,
Sv2a, Sv2b, Svil, Syngap1, Synpo, Syt2, Syt5, Sytl5, Tab3, Taf15, Tanc1, Taok1, Tbc1d4, Tbc1d8, Tbca, Tbcd, Tceal5, Tcf25, Tdrp, Tenm4, Terf2, Tesc, Tex10, Tfg, Tgfb1i1,
Th, Thbs4, Them6, Thsd7a, Tiam2, Timcc, Timp2, Tjp2, Tln1, Tlnrd1, Tm9sf4, Tmem132a, Tmem132b, Tmem63b, Tmod1, Tmppe, Tnr, Tnrc6b, Tns2, Tns3, Tomm34, Top2b, Tor1aip1, Tpd52l2, Tpm3,
Tpm4, Tpp2, Tprn, Trafd1, Trank1, Trerf1, Trim28, Trim32, Trim46, Trim9, Trip12, Triqk, Trmt2a, Trmt5, Tsn, Tsnax, Tspan15, Ttc3, Ttc39c, Ttc5, Ttc8, Ttc9, Tut1, Txndc12, Txnrd1,
Tyro3, Uba2, Ubap2, Ubap2l, Ube2e3, Ublcp1, Ubqln4, Ubr1, Ubr3, Ubtf, Ubxn2b, Ubxn6, Uckl1, Uevld, Ufl1, Uggt1, Urod, Uros, Uso1, Usp11, Usp14, Usp15, Usp30, Usp54, Vamp7,
Vat1, Vcam1, Vezt, Vim, Vipas39, Vldlr, Vps26c, Vps33b, Vps37a, Vps50, Wars2, Wdr19, Wdr35, Wdr43, Wdr6, Wdr77, Wdr91, Wfs1, Wipf3, Wwp2, Xdh, Xiap, Xpo5, Xrcc1, Xrcc5,
Yap1, Ybx1, Ydjc, Yes1, Yod1, Yrdc, Zbtb20, Zbtb7a, Zc2hc1a, Zc3h11a, Zc3h4, Zdhhc20, Zfp957, Zfr, Zfyve28, Zmpste24, Zw10, Zyx

Gene set: CAG Length-Dependent Proteins In 6 Mon Mouse Striatum PMID26900923
Study: PMID:26900923
